Organism: Rattus norvegicus
Source: Enrichr library TG GATES 2020
Set type: genes differentially expressed in rat or human cells and tissues after a compound
Resource: https://toxico.nibiohn.go.jp/english/

Genes (72):
Acvr1, Alas1, Aox1, Atl2, Atp7b, Bcl3, Bhlhe40, C1h11orf24, Cacna1f, Ccdc28b, Cish, Cited2, Ctdspl, Dhrs1, Eif4ebp3, Elapor1, Eva1a, Fam111a, Fam180a, Fcrla, Fnip2, Gadd45g, Glyatl2, GM28035, Got1,
Gpr146, Gsta3, Hacl1, Il6st, Irs3, Irx1, Irx3, Klf9, Lgals3, LOC100912151, LOC102549203, Ly75, Mfap3, Mga, Mgam, Micu2, Nampt, Nkx2-3, Nol8, Nudt4, Oard1, Onecut1, Rbm39, Retsat, Rgs3,
Rnmt, Rpia, RT1-Ba, Sds, Shisa3, Slc13a4, Slc25a15, Slc26a8, Spns2, Stbd1, Sync, Taf1d, Tatdn3, Thoc5, Tinf2, Tnfaip8l1, Tsc22d1, Ttpal, Wdr41, Wsb1, Xbp1, Xiap

Gene list: 3hr phenytoin
